Organism: Homo sapiens
Source: Harmonizome dataset CMAP Signatures of Differentially Expressed Genes for Small Molecules
Set type: small molecule perturbation
Association: gene-small molecule associations by differential expression of gene following small molecule perturbation
Measurement: gene expression by microarray

Increased expression (100):
- AVPR1B (arginine vasopressin receptor 1B)
- ZNF358 (zinc finger protein 358)
- SLC66A3 (solute carrier family 66 member 3)
- FSTL3 (follistatin like 3)
- PDE5A (phosphodiesterase 5A)
- B3GNT4 (UDP-GlcNAc:betaGal beta-1,3-N-acetylglucosaminyltransferase 4)
- GGA1 (golgi associated, gamma adaptin ear containing, ARF binding protein 1)
- EMP1 (epithelial membrane protein 1)
- ATF7IP (activating transcription factor 7 interacting protein)
- IRF4 (interferon regulatory factor 4)
- RHBG (Rh family B glycoprotein)
- C1orf54 (chromosome 1 open reading frame 54)
- LAMB4 (laminin subunit beta 4)
- CNOT2 (CCR4-NOT transcription complex subunit 2)
- AHNAK2 (AHNAK nucleoprotein 2)
- CDC42EP2 (CDC42 effector protein 2)
- SLC48A1 (solute carrier family 48 member 1)
- SCGB1A1 (secretoglobin family 1A member 1)
- ICA1 (islet cell autoantigen 1)
- C11orf16 (chromosome 11 open reading frame 16)
- KCNJ8 (potassium inwardly rectifying channel subfamily J member 8)
- SYNC (syncoilin, intermediate filament protein)
- KCNK12 (potassium two pore domain channel subfamily K member 12)
- LRRFIP1 (LRR binding FLII interacting protein 1)
- HIPK3 (homeodomain interacting protein kinase 3)
- MPL (MPL proto-oncogene, thrombopoietin receptor)
- KCNH2 (potassium voltage-gated channel subfamily H member 2)
- PTCRA (pre T cell antigen receptor alpha)
- BCL6 (BCL6 transcription repressor)
- NFATC1 (nuclear factor of activated T cells 1)
- MAN1A2 (mannosidase alpha class 1A member 2)
- ICOSLG (inducible T cell costimulator ligand)
- DTX2 (deltex E3 ubiquitin ligase 2)
- MAGEC1 (MAGE family member C1)
- TJAP1 (tight junction associated protein 1)
- CTSF (cathepsin F)
- PRKCA (protein kinase C alpha)
- PLK3 (polo like kinase 3)
- MMP14 (matrix metallopeptidase 14)
- USP46 (ubiquitin specific peptidase 46)
- CD22 (CD22 molecule)
- NR4A1 (nuclear receptor subfamily 4 group A member 1)
- REEP2 (receptor accessory protein 2)
- PTGES (prostaglandin E synthase)
- LOC100287387 (uncharacterized LOC100287387)
- MUC3A (mucin 3A, cell surface associated)
- PLCD1 (phospholipase C delta 1)
- PER1 (period circadian regulator 1)
- OSGIN1 (oxidative stress induced growth inhibitor 1)
- GPR85 (G protein-coupled receptor 85)
- CYLC1 (cylicin 1)
- FERMT2 (FERM domain containing kindlin 2)
- GLP1R (glucagon like peptide 1 receptor)
- TNKS (tankyrase)
- FRMD8 (FERM domain containing 8)
- CEP295 (centrosomal protein 295)
- THOC5 (THO complex subunit 5)
- CYBB (cytochrome b-245 beta chain)
- AGFG1 (ArfGAP with FG repeats 1)
- A1CF (APOBEC1 complementation factor)
- RNF125 (ring finger protein 125)
- PON1 (paraoxonase 1)
- IL2RG (interleukin 2 receptor subunit gamma)
- MAPK7 (mitogen-activated protein kinase 7)
- ASAP3 (ArfGAP with SH3 domain, ankyrin repeat and PH domain 3)
- NIPSNAP3B (nipsnap homolog 3B)
- HDAC11 (histone deacetylase 11)
- PSCA (prostate stem cell antigen)
- SNTB2 (syntrophin beta 2)
- KRAS (KRas proto-oncogene, GTPase)
- NGDN (neuroguidin)
- MS4A1 (membrane spanning 4-domains A1)
- GNG13 (G protein subunit gamma 13)
- OR1D2 (olfactory receptor family 1 subfamily D member 2)
- BRF1 (BRF1 general transcription factor IIIB subunit)
- BCAT1 (branched chain amino acid transaminase 1)
- CACNA2D1 (calcium voltage-gated channel auxiliary subunit alpha2delta 1)
- GRM7 (glutamate metabotropic receptor 7)
- PCDH1 (protocadherin 1)
- SORBS2 (sorbin and SH3 domain containing 2)
- AZGP1 (alpha-2-glycoprotein 1, zinc-binding)
- CATSPERZ (catsper channel auxiliary subunit zeta)
- GREB1L (GREB1 like retinoic acid receptor coactivator)
- KLF9 (KLF transcription factor 9)
- MR1 (major histocompatibility complex, class I-related)
- SH3TC1 (SH3 domain and tetratricopeptide repeats 1)
- TFAP2B (transcription factor AP-2 beta)
- RHOBTB2 (Rho related BTB domain containing 2)
- SEMA5A (semaphorin 5A)
- CCDC33 (coiled-coil domain containing 33)
- COPZ2 (coat protein complex I subunit zeta 2)
- GNG3 (G protein subunit gamma 3)
- MAFB (MAF bZIP transcription factor B)
- NUDT18 (nudix hydrolase 18)
- MCPH1 (microcephalin 1)
- OVGP1 (oviductal glycoprotein 1)
- GRK3 (G protein-coupled receptor kinase 3)
- PML (PML nuclear body scaffold)
- RYR2 (ryanodine receptor 2)
- CLTB (clathrin light chain B)

Decreased expression (97):
CNGB3, TRMT9B, MNX1, ABCC2, TNFRSF11A, TMEM209, PLA2G4C, XYLT1, ZNF219, ELP6, HSD17B14, DNM3, GPATCH2L, POLH, CYP26A1, PIP5K1A, NOS1AP, UBE2L6, ERCC5, RPAP1, MXD3, TNKS2, CCDC69, CENPO, RPA4,
MACF1, SEC14L2, YIF1B, MCC, NEAT1, NPFFR1, FGL1, PRR14L, CACNA1H, GPR27, PIGN, FAM110B, DSCAM, FANCE, NEUROD4, USP19, ZNF134, PCDHGA8, FAM204A, DOC2A, ELSPBP1, TRIM66, GNA14, PGR, PCDHA5,
PLAT, B9D2, CLCF1, PEX26, TAOK1, STON1, FAM131A, SPINK5, TMEM53, LIG4, PCDHGB5, B3GALT4, SOCS2, HTR1E, DYSF, UBQLN4, BMP4, CCDC85C, GTF2A1, CCDC68, HERC3, GADD45G, EGFL7, FILIP1L, OLFML2A,
CLDN1, DSPP, ONECUT1, NNAT, PLEKHG6, HPS6, ROBO3, RAB3IL1, SCGB2A2, ACTL8, TRPC5, STX1A, SYCP2, ZNF668, ZNF141, ZNF442, HOXC13, RTL10, FAAP24, FKRP, S100A2, MC1R

Gene set: flumetasone-4734
